Organism: Homo sapiens
Source: Harmonizome dataset CMAP Signatures of Differentially Expressed Genes for Small Molecules
Set type: small molecule perturbation
Association: gene-small molecule associations by differential expression of gene following small molecule perturbation
Measurement: gene expression by microarray

Increased expression (97):
ADISSP AGFG2 AKAP13 ALDH1B1 AMDHD2 ANG APP ARHGAP35 ATP6AP2 ATP6V0A2 BTF3P11 CATSPERZ CD47 CD59 CEP41 CLCF1 CLMN CNPY4 COL4A1 CORO2B CREBZF CTTN DGAT1 DRD2 ENG
F2RL3 FBXO31 FRMPD1 FSTL3 GABRR2 GATM GPR132 GPR22 GPRIN2 HCFC1R1 HCN4 HIGD2A ICOSLG IFT140 JADE3 KAZALD1 KIR2DS1 KLHL36 LENEP LOC730101 LSM4 MARCKS MAST2 MCAM MCTP2
MINDY3 MYBPC3 NOCT NRG2 OLFM1 OTUB2 PAX5 PBX2 PCSK6 PDK2 PEX26 PKD1L1-AS1 PLP1 PORCN POU2F2 POU5F1P4 PPARD PRKCE PTPRS RBMS2 RECQL5 RIN1 RMND5A RPL13P5 RSU1
SCRG1 SH2B1 SLC24A1 SMURF1 SPACA9 SRR ST14 STAP1 SURF2 TANC2 TBC1D29P THBS1 TMEM63A TNPO2 TRD UNC93B1 YIPF2 ZBTB18 ZFPL1 ZNF518A ZNF696 ZZEF1

Decreased expression (100):
PIGT, ZNF701, GLRA1, CCDC106, MLPH, MUL1, IGLL3P, CD34, FOXO4, BIRC3, LOC100287590, RNASEL, WNT16, CD320, PITX2, CORT, ALS2CL, MICOS10P1, NIPAL2, ACP3, PKD2L2, MOCS3, TRAPPC14, KLRG1, NKX3-2,
ZC3H12A, ABHD4, FBXL6, SCN10A, CENPO, TMEM212, ATG10, USB1, CHPF, GTF2A1, KAT2A, SLC35H1, ZNF408, SALL2, PDE8B, FBXL15, CLDN7, ECM2, TM7SF3, MAGEH1, PCDHGA10, LRP2, CAMK4, H2AC13, TEDC2,
IFIT3, PDE12, MTCP1, TSPAN32, WDR33, BPHL, PARP11, DNAAF11, CD180, LATS1, BEST1, PHKG2, POLL, ZIM2, MCPH1, MREG, ZNF41, NTSR1, CYP17A1, TRPV6, PHC1, LTBP3, DENND2B, SPR, CHST7,
JAM2, FCGRT, IMPDH1, SNRPN, CLIP2, NAG18, PIM2, YY2, SLITRK5, NECAB3, CDKL1, ABCC2, UBTD1, CEP170B, CORO7, ZFHX4, LRRC1, PPP1R13B, ZNF528, THOP1, LRRK1, H1-4, PTDSS2, ZNF862, TESK1

Gene set: alfadolone-3127
